Gene set: DHX9
Species: Homo sapiens
Database: Harmonizome dataset CM4AI KOLF21J CRISPRi Gene Perturbation Atlas
Description: DEAH (Asp-Glu-Ala-His) box helicase 9. This gene encodes a member of the DEAH-containing family of RNA helicases. The encoded protein is an enzyme that catalyzes the ATP-dependent unwinding of double-stranded RNA and DNA-RNA complexes. This protein localizes to both the nucleus and the cytoplasm and functions as a transcriptional regulator. This protein may also be involved in the expression and nuclear export of retroviral RNAs. Alternate splicing results in multiple transcript variants. Pseudogenes of this gene are found on chromosomes 11 and 13.[provided by RefSeq, Feb 2010] (NCBI Entrez Gene Database, 1660)
Set type: gene perturbation
Association: gene-gene perturbation associations by differential expression of gene A following perturbation of gene B
Measurement: gene expression by RNA-seq

Increased expression (263):
NOXO1 SLC34A2 C4BPA ZNF436 CDK20 CPZ SCARA5 ARSA GREB1L FNDC7 VSTM2A SLC26A8 VSTM2L LOC124904542 PLIN4 TEKTIP1 CELA3B GARIN1A LGALS9 FLNC HCN2 DLK1 DNAH6 CER1 SCEL
GGACT RASL11A MYL7 PANO1 SLC22A9 CCL3 UCP1 PAPOLB STING1 CDH9 BAAT TREX2 CFAP410 HORMAD1 RNASE9 OR2B6 PFKFB1 PAX6 SLC22A13 PNLIPRP2 PLN ELOVL3 COL15A1 SRGN HIC1
OC90 RFPL2 PLCZ1 KLB MFAP5 GYPE PRR29 BGN FETUB CPLX3 CNTFR ANXA13 C3orf80 EDAR IRF4 MAGEB2 TUBA3D PCDHB11 RHOXF2 RBM34 CATSPERD GZMM LEF1 OVOL1 BARX1
ARMS2 IL1R1 TAS1R1 ASIC4 ZAN MC1R LOC124901872 MLANA TBX22 HPCAL4 OR52A5 BDKRB2 AKR1C2 PGAM2 ADRB2 ZFP57 OR2A42 RAX NGEF GIP ZNF492 TBX21 TRPA1 MS4A6E GATA6
ABCA9 SRP72 KCND3 EGFLAM AKR7L PCDHB6 HAMP SPATA4 CD52 C17orf113 TAF7L CDH19 FIBIN PCDHGA1 EVPLL BCO1 HAVCR1 HMGCS2 WFDC6 ERICH6 SLC14A2 OR56A3 RAD51AP2 GPR12 FAM246C
DPRX TIGD3 EMX2 IL1A PCDH12 TRHR CTSO CFAP126 SPMIP10 INSL6 ADCY4 MEPE CLEC18B CXorf58 ZNF831 PENK GPR62 PYGO1 PATE4 CIMAP1D ZNF844 KIF1C-AS1 FSHR PRR35 LY96
TF LY6S UPK1A MAJIN TSHR GLMP EVI5L BIN2 DNAI7 APOL1 ANKRD2 FUT3 POTEF DDX4 TTC36 GREM1 ELMOD1 TMEM221 SPDEF OR52A1 NLRP9 NLRP2 FOXG1 MYOCOS AMPD1
LPAR5 LPAR4 RTL5 FCN3 AURKC PCDHGB5 TFAP2A H2BW2 EREG BRDT SOWAHD CLIC5 PRSS57 MAPK11 AZIN2 PTGDR ALOX15B XIAP LEFTY2 UAP1L1 TMPRSS2 THAP6 MORF4L2 MRAP H2AJ
LOC124900192 WDR45B ASNSD1 IREB2 ZIM3 ATG7 CUL1 RAD51 TXLNG ARFGAP2 RND3 GPR20 PSMA3 CHST7 APP RPP14 PPM1J SNAPIN DECR1 UHRF1 GPR3 DDIAS ZNF124 FTSJ1 PDE12
VAMP2 LGI4 C2orf68 FGFR1OP2 CETN3 SPTBN2 SS18L1 EIF2B2 MRPL51 MTX3 COMMD10 OOEP FGF2 TCEAL8 MORC4 MOB4 EML4 NIP7 NAPA TLCD3A SF3B6 NOVA1 DESI1 DNAI4 WDPCP
LDHB TRANK1 ZNF253 SCO1 PLIN2 KIAA0825 CTNNA3 ZMYM2 ZMAT2 IDS CREBZF FBXO45 FNBP1L

Decreased expression (130):
- GLP1R (glucagon like peptide 1 receptor)
- PDK2 (pyruvate dehydrogenase kinase 2)
- BOC (BOC cell adhesion associated, oncogene regulated)
- GARIN2 (golgi associated RAB2 interactor family member 2)
- RND1 (Rho family GTPase 1)
- LMTK1 (lemur tail kinase 1)
- DHX9 (DExH-box helicase 9)
- DMKN (dermokine)
- EBLN2 (endogenous Bornavirus like nucleoprotein 2)
- PDCL3 (phosducin like 3)
- HTR2C (5-hydroxytryptamine receptor 2C)
- MRAP2 (melanocortin 2 receptor accessory protein 2)
- GSAP (gamma-secretase activating protein)
- CR1 (complement C3b/C4b receptor 1 (Knops blood group))
- LMO2 (LIM domain only 2)
- KAT2B (lysine acetyltransferase 2B)
- TRAF6 (TNF receptor associated factor 6)
- HERC6 (HECT and RLD domain containing E3 ubiquitin protein ligase family member 6)
- RETREG1 (reticulophagy regulator 1)
- GALR1 (galanin receptor 1)
- PLD6 (phospholipase D family member 6)
- LRRC51 (leucine rich repeat containing 51)
- PACRG (parkin coregulated)
- SOHLH2 (spermatogenesis and oogenesis specific basic helix-loop-helix 2)
- PEX10 (peroxisomal biogenesis factor 10)
- ZSWIM6 (zinc finger SWIM-type containing 6)
- RIOX2 (ribosomal oxygenase 2)
- PDCD6 (programmed cell death 6)
- SNRPD3 (small nuclear ribonucleoprotein D3 polypeptide)
- KREMEN2 (kringle containing transmembrane protein 2)
- SLC16A11 (solute carrier family 16 member 11)
- SPDYE2B (speedy/RINGO cell cycle regulator family member E2B)
- TNS2 (tensin 2)
- SOX10 (SRY-box transcription factor 10)
- PVALEF (parvalbumin like EF-hand containing)
- HORMAD2 (HORMA domain containing 2)
- F2 (coagulation factor II, thrombin)
- ZSCAN20 (zinc finger and SCAN domain containing 20)
- MANEAL (mannosidase endo-alpha like)
- FGFR3 (fibroblast growth factor receptor 3)
- MPZ (myelin protein zero)
- SULT1A3 (sulfotransferase family 1A member 3)
- ADAM11 (ADAM metallopeptidase domain 11)
- FGF9 (fibroblast growth factor 9)
- LEAP2 (liver enriched antimicrobial peptide 2)
- CSP2 (CS pseudogene 2)
- OR2A7 (olfactory receptor family 2 subfamily A member 7)
- FGF16 (fibroblast growth factor 16)
- FOSL2 (FOS like 2, AP-1 transcription factor subunit)
- RUMY3 (RUMY family member 3)
- FAM209B (family with sequence similarity 209 member B)
- CALB2 (calbindin 2)
- CYP2C18 (cytochrome P450 family 2 subfamily C member 18)
- MEI1 (meiotic double-stranded break formation protein 1)
- WDR64 (WD repeat domain 64)
- GPX2 (glutathione peroxidase 2)
- SYPL2 (synaptophysin like 2)
- ZNF70 (zinc finger protein 70)
- NAIF1 (nuclear apoptosis inducing factor 1)
- ZFP3 (ZFP3 zinc finger protein)
- SMTNL2 (smoothelin like 2)
- MAPK15 (mitogen-activated protein kinase 15)
- PLA2G4B (phospholipase A2 group IVB)
- CPO (carboxypeptidase O)
- INSC (INSC spindle orientation adaptor protein)
- ME2 (malic enzyme 2)
- SLC22A15 (solute carrier family 22 member 15)
- ENTPD6 (ectonucleoside triphosphate diphosphohydrolase 6)
- XKR6 (XK related 6)
- EMG1 (EMG1 N1-specific pseudouridine methyltransferase)
- PALM3 (paralemmin 3)
- POLA2 (DNA polymerase alpha 2, accessory subunit)
- SPDYE1 (speedy/RINGO cell cycle regulator family member E1)
- MACROD2 (mono-ADP ribosylhydrolase 2)
- PSPH (phosphoserine phosphatase)
- CCNJL (cyclin J like)
- ZNF546 (zinc finger protein 546)
- THUMPD2 (THUMP domain 2 tRNA and snRNA guanosine methyltransferase)
- DAAM2 (dishevelled associated activator of morphogenesis 2)
- GABRP (gamma-aminobutyric acid type A receptor subunit pi)
- RBM11 (RNA binding motif protein 11)
- GID4 (GID complex subunit 4 homolog)
- ADA2 (adenosine deaminase 2)
- RWDD2B (RWD domain containing 2B)
- TRIM3 (tripartite motif containing 3)
- FPGS (folylpolyglutamate synthase)
- BTN2A2 (butyrophilin subfamily 2 member A2)
- NDUFS5 (NADH:ubiquinone oxidoreductase subunit S5)
- IQCK (IQ motif containing K)
- PLEKHG4 (pleckstrin homology and RhoGEF domain containing G4)
- DOK4 (docking protein 4)
- ATL3 (atlastin GTPase 3)
- CASZ1 (castor zinc finger 1)
- TTC39C (tetratricopeptide repeat domain 39C)
- ABCD1 (ATP binding cassette subfamily D member 1)
- HDAC9 (histone deacetylase 9)
- RNF170 (ring finger protein 170)
- RPS6KL1 (ribosomal protein S6 kinase like 1)
- STAT5A (signal transducer and activator of transcription 5A)
- TLCD2 (TLC domain containing 2)
- SLC44A1 (solute carrier family 44 member 1)
- ORC3 (origin recognition complex subunit 3)
- ATP6V1A (ATPase H+ transporting V1 subunit A)
- PLA2R1 (phospholipase A2 receptor 1)
- SQLE (squalene epoxidase)
- SMIM1 (small integral membrane protein 1 (Vel blood group))
- DNAH9 (dynein axonemal heavy chain 9)
- FGF13 (fibroblast growth factor 13)
- ZNF587 (zinc finger protein 587)
- EHD4 (EH domain containing 4)
- CD83 (CD83 molecule)
- TSPYL2 (TSPY like 2)
- FYN (FYN proto-oncogene, Src family tyrosine kinase)
- CHRM2 (cholinergic receptor muscarinic 2)
- C1QTNF3 (C1q and TNF related 3)
- STARD5 (StAR related lipid transfer domain containing 5)
- PHAF1 (phagophore assembly factor 1)
- SORBS1 (sorbin and SH3 domain containing 1)
- STRBP (spermatid perinuclear RNA binding protein)
- TMEM164 (transmembrane protein 164)
- SART1 (spliceosome associated factor 1, recruiter of U4/U6.U5 tri-snRNP)
- HS6ST2 (heparan sulfate 6-O-sulfotransferase 2)
- CHD2 (chromodomain helicase DNA binding protein 2)
- AGMAT (agmatinase (putative))
- CDC42BPB (CDC42 binding protein kinase beta)
- STUB1 (STIP1 homology and U-box containing protein 1)
- DECR2 (2,4-dienoyl-CoA reductase 2)
- MARS2 (methionyl-tRNA synthetase 2, mitochondrial)
- KNOP1 (lysine rich nucleolar protein 1)
- MAML3 (mastermind like transcriptional coactivator 3)
